BRD-K53780220_N-((1H-benzo[d]imidazol-2-yl)methyl)-2-morpholino-9-(thiophen-3-yl)-9H-purin-6-amine_MCF7_6.0_h_10.0_um
Homo sapiens, Harmonizome dataset LINCS L1000 CMAP Signatures of Differentially Expressed Genes for Small Molecules

Set type: small molecule perturbation
Association: gene-small molecule associations by differential expression of gene following small molecule perturbation
Measurement: gene expression by L1000 assay

Increased expression (50):
- 1060P11.3
- ADGRG6 (adhesion G protein-coupled receptor G6)
- AEBP1 (AE binding protein 1)
- ALDH2 (aldehyde dehydrogenase 2 family member)
- ALDOC (aldolase, fructose-bisphosphate C)
- CD36 (CD36 molecule (CD36 blood group))
- CD9 (CD9 molecule)
- CELF2 (CUGBP Elav-like family member 2)
- CHI3L1 (chitinase 3 like 1)
- COL11A1 (collagen type XI alpha 1 chain)
- COL3A1 (collagen type III alpha 1 chain)
- COL6A2 (collagen type VI alpha 2 chain)
- CXCL8 (C-X-C motif chemokine ligand 8)
- DDIT4 (DNA damage inducible transcript 4)
- EDNRB (endothelin receptor type B)
- EIF5A (eukaryotic translation initiation factor 5A)
- ENPP1 (ectonucleotide pyrophosphatase/phosphodiesterase 1)
- GLO1 (glyoxalase I)
- GPX1 (glutathione peroxidase 1)
- HBB (hemoglobin subunit beta)
- HLA-C (major histocompatibility complex, class I, C)
- HSP90B1 (heat shock protein 90 beta family member 1)
- ID1 (inhibitor of DNA binding 1)
- IER3 (immediate early response 3)
- KCTD12 (potassium channel tetramerization domain containing 12)
- KIF5C (kinesin family member 5C)
- LGMN (legumain)
- MYC (MYC proto-oncogene, bHLH transcription factor)
- NFE2L3 (NFE2 like bZIP transcription factor 3)
- NID2 (nidogen 2)
- PBX3 (PBX homeobox 3)
- PLAU (plasminogen activator, urokinase)
- PRKACB (protein kinase cAMP-activated catalytic subunit beta)
- PRKAR2B (protein kinase cAMP-dependent type II regulatory subunit beta)
- PTGS1 (prostaglandin-endoperoxide synthase 1)
- RBPMS (RNA binding protein, mRNA processing factor)
- RGS5 (regulator of G protein signaling 5)
- RPS4Y1 (ribosomal protein S4 Y-linked 1)
- SAT1 (spermidine/spermine N1-acetyltransferase 1)
- SMARCA1 (SNF2 related chromatin remodeling ATPase 1)
- SNX10 (sorting nexin 10)
- STEAP1 (STEAP family member 1)
- SUCLG2 (succinate-CoA ligase GDP-forming subunit beta)
- TMSB15A (thymosin beta 15A)
- TPD52 (tumor protein D52)
- TXNIP (thioredoxin interacting protein)
- UCHL1 (ubiquitin C-terminal hydrolase L1)
- VCAN (versican)
- VIM (vimentin)
- YES1 (YES proto-oncogene 1, Src family tyrosine kinase)

Decreased expression (64):
ABLIM1, AKR1C1, AKR1C2, AKR1C3, AURKA, BAMBI, BAZ1A, BCL6, CCNB2, CDC45, CDK7, CDKN3, CLTB, COG2, CYP4B1, DLK1, DNAJB1, EFEMP1, EGR2, EIF5, FXYD3, GATA3, GPRC5A, GRWD1, H2BC12,
HOXC6, IDI1, IFI27, IFRD1, IGL, ITGB1BP1, JMJD6, KLK11, KRT7, MACF1, MTF2, NRIP1, PALLD, PIN1, POLR1D, PPIF, RALGDS, SCGB1D2, SCGB2A1, SLC38A1, SLC6A14, SLC75A1, SLC7A1, SPOCK1, STC2,
STK17A, SUV39H1, TACSTD2, TAF1D, TFRC, TIMM9, TIPARP, TLCD3A, TOR1A, TRIM29, TSKU, UBE3C, UBR7, ZNF512B
